Organism: Homo sapiens
Source: Enrichr library LINCS L1000 Chem Pert
Set type: genes differentially expressed after treatment with a drug or compound
Resource: https://clue.io/

Up-regulated or higher (4):
- GNL3L (G protein nucleolar 3 like)
- GPR65 (G protein-coupled receptor 65)
- IDUA (alpha-L-iduronidase)
- PCLAF (PCNA clamp associated factor)

Down-regulated or lower (9):
- CD24 (CD24 molecule)
- CFLAR (CASP8 and FADD like apoptosis regulator)
- CISD1 (CDGSH iron sulfur domain 1)
- CLIC4 (CLIC family member 4)
- DENND3 (DENN domain containing 3)
- LSR (lipolysis stimulated lipoprotein receptor)
- METRN (meteorin, glial cell differentiation regulator)
- TICAM1 (TIR domain containing adaptor molecule 1)
- TMCO1 (transmembrane and coiled-coil domains 1)

Gene list: CPC020 PC3 24H-medroxyprogesterone 17-acetate-10.0
